CRCGN017_MCF10A.TP53.M_24H:P02
Homo sapiens, Harmonizome dataset Carcinogenome Chemical Perturbation Carcinogenicity Signatures

2-naphthylamine 34.22 um perturbation at 24 h in MCF10A.TP53.M (Carcinogenome)

Set type: small molecule perturbation
Association: gene-small molecule perturbation associations by differential expression of gene following small molecule perturbation
Measurement: gene expression by L1000 assay

Increased expression (297):
MAMLD1, NLRP4, FCHO1, NFKBIB, IKBKE, NFKBIE, FBXL12, CNPY3-GNMT, PLA2G4A, GRIN2A, ACVR2A, SCN2A, HLA-DMB, OR2H1, TJAP1, ATP11B, KCNE2, C5, SERPINI2, CPSF4, TESK1, DLK2, CAPN1, CP, NOSIP,
DGCR2, ANGPTL8, GABRA3, MPC2, CD72, CERK, RBP4, GRIK1, MRAS, RTN2, AMHR2, MOB3B, GJA8, MYL9, MIMS2, YTHDF1, ADAM21, APOE, DRP2, OR3A3, BICRA, BAX, PLXNB1, PACS1, SYNDIG1,
HYOU1, CA10, CD70, PRR14, SEMA6B, KIF5A, GNB3, PRR14L, ZNF318, CLASRP, VNN1, GSTA1, SAA4, TMPRSS5, PTK7, PPOX, KCND1, NPY4R2, CCL2, MYBPH, DOK7, EGF, INSL3, EDA2R, ANXA4,
LEMD3, SNX15, EMC10, STX4, DFFA, SLC34A2, ONECUT1, CEP164, ZNF692, H2BC21, KLC3, PTPN14, SCN9A, TMEM259, MAP3K12, NNAT, SUSD4, ADGRB2, HSPA4, AJAP1, RAB21, GPR27, CHRM4, HOXC5, SSTR4,
TSPAN9, NUAK1, CLTCL1, CHN1, LPCAT3, GGTLC1, SNAPC4, KCNA10, EPB41L5, PLEKHG5, APBA2, ROBO3, CAPN11, SLC8A2, ARMCX4, QTRT1, PLXNB2, CNTFR, U2AF2, LMX1B, ALPL, GRPR, KLHDC2, CYP2C19, ICAM5,
PIK3CA, TOR3A, GJA3, CAMSAP2, OXT, TLR3, LAP3, DNMT3A, LOC102724652, ZFP37, TXNL4B, PPT2, H2AP, PCDHGB5, LOC107985101, RUSC2, SLC30A4, KCNIP2, CCR8, MEP1B, AP3B2, CD40, CIAO3, LPCAT4, H2BC17,
CACNG3, IL19, ZNF253, HOXB1, NR1H4, LYN, FGFR2, LPA, TULP1, PPP4C, NUPR1, TMEM35B, RBFOX1, FRMPD1, TAAR5, GRM5, OR2C1, ANKRD36C, NEO1, CRYBA2, SLFN12, EPAS1, IFT54, MUC1, ACADS,
SLC5A2, ORC3, GCG, LRP5, BICDL1, KDM8, ZNRF2, DGKB, SMARCD1, LINC02854, MACO1, PTMS, ZNF248, ZBTB17, SLC22A14, MTSS2, NLRP2, SYN2, ZIM2, KCNK5, CA7, E2F2, SDC2, HLA-DMA, PLXNA2,
CD38, APP, REEP2, PHKG2, S100A5, CADM1, CLUL1, CUZD1, GPR75, CHRNG, RASL11B, PLGLB2, BLNK, SLC24A4, KIF26B, CHIT1, LUC7L, RPGRIP1, PDYN, MMP2, TNFRSF4, ARHGEF4, DSE, HTR1E, PELI1,
MAP4K1, ZNF175, COMP, TRHR, AGL, PDE6H, PDE1B, IL22, TRIB3, NIT1, OR1A2, ASB1, C3, GHR, PRKG1, LRP6, ZPBP, FTCD, TBR1, PPP5C, PRKCG, HHLA1, CYP4F12, CHST2, NIPAL3,
HAO2, TSPAN2, PRMT8, CACNB4, CHD6, OR1A1, ZNF768, KCNK10, HABP2, TLX2, MARK2, PAX8, FAM76A, UGT2B15, ITGA1, IGFBP5, KLHL9, NEUROD1, MED31, SORCS3, MAST3, SLC10A2, ESS2, TERT, FSD1,
RAB40C, MAPK8, SLC2A9, PIGR, CRB1, KANSL1L, CREB3L4, AANAT, CNTN2, ADAMDEC1, DCAF15, BAK1, DNAH2, ADRB2, GFRA4, LNPEP, PDE7B, BRINP1, DDX19B, INSRR, IDO1, TMEM143

Decreased expression (77):
- FIS1 (fission, mitochondrial 1)
- HMG20B (high mobility group 20B)
- NSDHL (NAD(P) dependent 3-beta-hydroxysteroid dehydrogenase NSDHL)
- MRPL12 (mitochondrial ribosomal protein L12)
- NT5DC2 (5'-nucleotidase domain containing 2)
- LAGE3 (L antigen family member 3)
- OXA1L (OXA1L mitochondrial inner membrane insertase)
- KDM3A (lysine demethylase 3A)
- BLCAP (BLCAP apoptosis inducing factor)
- PSMG1 (proteasome assembly chaperone 1)
- SERPINB6 (serpin family B member 6)
- ARPC1A (actin related protein 2/3 complex subunit 1A)
- DYNC1H1 (dynein cytoplasmic 1 heavy chain 1)
- UQCR11 (ubiquinol-cytochrome c reductase, complex III subunit XI)
- DCTD (dCMP deaminase)
- AXIN1 (axin 1)
- BASP1 (brain abundant membrane attached signal protein 1)
- TLR4 (toll like receptor 4)
- FZD7 (frizzled class receptor 7)
- APOO (apolipoprotein O)
- CBR3 (carbonyl reductase 3)
- STX1A (syntaxin 1A)
- IL2RG (interleukin 2 receptor subunit gamma)
- CETN2 (centrin 2)
- AMACR (alpha-methylacyl-CoA racemase)
- TOMM34 (translocase of outer mitochondrial membrane 34)
- CRYL1 (crystallin lambda 1)
- PRKCH (protein kinase C eta)
- MAPKAPK3 (MAPK activated protein kinase 3)
- SETD3 (SET domain containing 3, actin N3(tau)-histidine methyltransferase)
- BMAL2 (basic helix-loop-helix ARNT like 2)
- TERF2IP (TERF2 interacting protein)
- MAGED1 (MAGE family member D1)
- ENO2 (enolase 2)
- NDUFA1 (NADH:ubiquinone oxidoreductase subunit A1)
- CXCR2 (C-X-C motif chemokine receptor 2)
- CD99 (CD99 molecule (Xg blood group))
- HOPX (HOP homeobox)
- TMED3 (transmembrane p24 trafficking protein 3)
- MRPS33 (mitochondrial ribosomal protein S33)
- FAM50A (family with sequence similarity 50 member A)
- ATP6V1G1 (ATPase H+ transporting V1 subunit G1)
- SEMA4D (semaphorin 4D)
- SLC35B1 (solute carrier family 35 member B1)
- EVL (Enah/Vasp-like)
- MSN (moesin)
- NEDD8 (NEDD8 ubiquitin like modifier)
- FAR2 (fatty acyl-CoA reductase 2)
- GTF2E2 (general transcription factor IIE subunit 2)
- NDUFB1 (NADH:ubiquinone oxidoreductase subunit B1)
- RAI1 (retinoic acid induced 1)
- PCDHB16 (protocadherin beta 16)
- IGFBP6 (insulin like growth factor binding protein 6)
- TRIM32 (tripartite motif containing 32)
- NME4 (NME/NM23 nucleoside diphosphate kinase 4)
- SLC38A6 (solute carrier family 38 member 6)
- SPAG1 (sperm associated antigen 1)
- THAP11 (THAP domain containing 11)
- JAK1 (Janus kinase 1)
- FABP4 (fatty acid binding protein 4)
- ODAM (odontogenic, ameloblast associated)
- HTR2B (5-hydroxytryptamine receptor 2B)
- PJA2 (praja ring finger ubiquitin ligase 2)
- ATP5MJ (ATP synthase membrane subunit j)
- CASC3 (CASC3 exon junction complex subunit)
- NRBF2 (nuclear receptor binding factor 2)
- ZNF274 (zinc finger protein 274)
- GUF1 (GTP binding elongation factor GUF1)
- ACP6 (acid phosphatase 6, lysophosphatidic)
- LOC124905743 (low affinity immunoglobulin gamma Fc region receptor III-B)
- MCUR1 (mitochondrial calcium uniporter regulator 1)
- NQO2 (N-ribosyldihydronicotinamide:quinone dehydrogenase 2)
- AGTPBP1 (ATP/GTP binding carboxypeptidase 1)
- TMEM147 (transmembrane protein 147)
- TRAPPC2L (trafficking protein particle complex subunit 2L)
- MCTS1 (MCTS1 re-initiation and release factor)
- SNX17 (sorting nexin 17)
